# CPD003 MCF7 6H-fluocinolone acetonide-10.0

Organism: Homo sapiens
Source: Enrichr library LINCS L1000 Chem Pert
Set type: genes differentially expressed after treatment with a drug or compound
Resource: https://clue.io/

Up-regulated or higher (71):
- H4C4 (H4 clustered histone 4)
- ARHGAP25 (Rho GTPase activating protein 25)
- CD28 (CD28 molecule)
- NCK2 (NCK adaptor protein 2)
- ABCA6 (ATP binding cassette subfamily A member 6)
- CDH4 (cadherin 4)
- AOX1 (aldehyde oxidase 1)
- AKAP13 (A-kinase anchoring protein 13)
- ATG13 (autophagy related 13)
- HESX1 (HESX homeobox 1)
- MBNL2 (muscleblind like splicing regulator 2)
- CD81 (CD81 molecule)
- ICAM3 (intercellular adhesion molecule 3)
- ARSD (arylsulfatase D)
- EDN1 (endothelin 1)
- GYG2 (glycogenin 2)
- CD7 (CD7 molecule)
- RBM12B (RNA binding motif protein 12B)
- DOK4 (docking protein 4)
- ABHD4 (abhydrolase domain containing 4, N-acyl phospholipase B)
- POLE2 (DNA polymerase epsilon 2, accessory subunit)
- CROCC (ciliary rootlet coiled-coil, rootletin)
- PIN1 (peptidylprolyl cis/trans isomerase, NIMA-interacting 1)
- DOT1L (DOT1 like histone lysine methyltransferase)
- BLOC1S1 (biogenesis of lysosomal organelles complex 1 subunit 1)
- GET1 (guided entry of tail-anchored proteins factor 1)
- BBS7 (Bardet-Biedl syndrome 7)
- PYGL (glycogen phosphorylase L)
- C6orf62 (chromosome 6 open reading frame 62)
- CDC14B (cell division cycle 14B)
- EFHD1 (EF-hand domain family member D1)
- ZNF274 (zinc finger protein 274)
- CSNK1G1 (casein kinase 1 gamma 1)
- UBE3B (ubiquitin protein ligase E3B)
- KRT31 (keratin 31)
- ABCA5 (ATP binding cassette subfamily A member 5)
- EHMT1 (euchromatic histone lysine methyltransferase 1)
- ANGPT2 (angiopoietin 2)
- AMZ2 (archaelysin family metallopeptidase 2)
- CCDC33 (coiled-coil domain containing 33)
- BSPRY (B-box and SPRY domain containing)
- CASKIN2 (CASK interacting protein 2)
- HDGFL3 (HDGF like 3)
- GABRA4 (gamma-aminobutyric acid type A receptor subunit alpha4)
- CD84 (CD84 molecule)
- ADCY2 (adenylate cyclase 2)
- CORIN (corin, serine peptidase)
- AMT (aminomethyltransferase)
- GRIN1 (glutamate ionotropic receptor NMDA type subunit 1)
- EIF1B (eukaryotic translation initiation factor 1B)
- DBP (D-box binding PAR bZIP transcription factor)
- DRD1 (dopamine receptor D1)
- ANK1 (ankyrin 1)
- ATP7A (ATPase copper transporting alpha)
- BOP1 (BOP1 ribosomal biogenesis factor)
- ACYP2 (acylphosphatase 2)
- CASP1 (caspase 1)
- JADE2 (jade family PHD finger 2)
- ABHD2 (abhydrolase domain containing 2, acylglycerol lipase)
- DEPDC5 (DEP domain containing 5, GATOR1 subcomplex subunit)
- ALDH3B1 (aldehyde dehydrogenase 3 family member B1)
- DLK2 (delta like non-canonical Notch ligand 2)
- AKR1C1 (aldo-keto reductase family 1 member C1)
- MFSD1 (major facilitator superfamily domain containing 1)
- CLN3 (CLN3 lysosomal/endosomal transmembrane protein, battenin)
- TMCO1 (transmembrane and coiled-coil domains 1)
- MYO15B (myosin XVB)
- ELP5 (elongator acetyltransferase complex subunit 5)
- EPB41L2 (erythrocyte membrane protein band 4.1 like 2)
- AIPL1 (AIP like 1 HSP90 co-chaperone)
- NFIB (nuclear factor I B)

Down-regulated or lower (92):
ABR, ACLY, ADA, ADAMTS8, ADRA1A, AFF1, AK2, ALDH9A1, ALDOA, APEH, ATN1, BEX4, CACNA1D, CASP1, CAT, CCL17, CLCNKB, CLEC1B, CLN5, CNOT8, CTBP2, CTNNA1, CUL9, CYLD, CYP51A1,
DDX28, DTNA, DTX2, EGF, FOXM1, FTSJ1, GMFB, GRK6, HAVCR1, HNF4A, HTR2C, HTR3A, HTR5A, ID4, IDUA, IFI44L, IL16, IL27RA, INTS9, ITCH, JMJD7, JPT2, KCNJ12, KCNK5, KCNMA1,
KLHL21, KPNB1, LGI1, LILRA6, LOX, LSM14A, MARF1, MBNL1, MYO1F, NPR2, NQO2, NRG1, OGDH, OTOF, PLEKHH3, PLSCR2, PODXL, POLR3F, PUS7L, RASL10A, RFX1, RIMS2, RNASEH2A, SLC17A2, SLC29A1,
SLC38A6, SMYD3, SNAPC3, SOD2, SPATA6, SPINK2, SQLE, SRC, SRGN, SYTL2, TANC2, TFAP2A, TGM1, TGM2, TIMM22, TRAM2, ZNF365
